Organism: Rattus norvegicus
Source: Enrichr library DrugMatrix
Set type: genes differentially expressed in rat or human cells and tissues after a compound
Resource: https://ntp.niehs.nih.gov/drugmatrix/

Up-regulated or higher (301):
Akr1b15, Mcrip2, Cxcl10, Slc25a33, Cldn3, Pnp, Ctla2a, Ltap1, Cox14, Rab11a, Chd7, Ccn2, Rbpms, Eif3h, Rpl39, Ipo7, Kcna2, Vnn1, Minpp1, Nipsnap1, Slc12a2, Nudt16l1, Tcp1, Usp2, Cdhr5,
Tff3, Nat8f3, Mtarc2, Cdc50a, Txnip, Lmbrd1, Itpa, Rps3a, Stat3, Cib1, LOC685548, Col18a1, Lcn2, Acsl4, Cog2, Psma6, Dnajc15, Upp1, Acaa1b, Cmbl, Calm2, Prodh2, Rps20, Fbxw5, Bloc1s2,
Dusp11, Eif4a1, Rapgef5, Terf2ip, Rpl10, Tnfrsf9, Chrac1, Sdhb, Atp5pb, Jagn1, Grem1, C1qc, Ldha, Bola1, Crem, Nedd8, Rhcg, Clpp, Spp1, Tubb4b, Cyb5a, Msrb1, Pck1, Psmd13, Eif2s2,
Tmem14c, Rnf139, Gadd45a, Amfr, Capg, HIST1H4B, Pgam1, Tbce, Pitpnb, Uqcc2, Decr1, Pbld1, Grpel1, Rpl29, Rbp1, Mgat4b, Prdx1, Rps10, Fmc1, Psme4, Gda, Tmem150a, Psmc2, Arfgap3, RGD1565157,
Cdk19, Eps8, Hddc2, Acaa2, Ube2e2, Rpl35a, Gsta2, Mif, Prdx2, Vps29, Shmt2, Epb41l5, Gstt3, Psma5, Ndufb11, Sptbn1, Adtrp, Fam111a, Cox7a2l, Naxe, Tmem252, Ccdc12, Mrpl28, Fkbp5, Kgd4,
Dph3, Emc10, Smim7, Clk4, Uso1, Itprid2, Rhoc, Jtb, Ostf1, Anapc11, Rpl32, Pef1, Acadl, Nherf1, Fam107b, Macrod1, Rbm8a, Pts, Pfdn1, Tnfrsf12a, Odc1, Atp5mc2, Bex3, Cebpd, Sod1,
Vps25, Acta2, Ppfia4, Khk, Mrpl17, Sar1b, Tmed7, Cox7b, St3gal6, Tmem223, Rps17, Anapc2, Cyp51, Ppp1ca, Rpl12, Nedd4l, Slc44a4, Hypk, Tbca, Anxa1, Slc2a5, Rheb, Timm13, Ppp2ca, Actl6a,
Pex11a, Ppp1r14a, Resf1, Selenof, Slc22a12, Rps15, Atp1b1, C18h18orf32, Atp6v1c1, Rps11, Fth1, Depp1, Ythdf3, Mmp14, Ctss, Tmlhe, Rnls, Ddi2, Psmb3, Ccng1, Tmem256, Mesd, Pttg1ip, Me1, Mat2b,
Klc4, Rnaset2, Tst, Eif4e, Lsr, Ehhadh, Erlin1, Rarres2, Gstp1, Cndp1, Haao, Fgl2, Samm50, Itm2c, Rpl10a, Rab17, Atp5po, Eif2s1, Kctd1, Tsku, Psmc1, Pgls, Hprt1, Siral2, Tollip,
Wbp1l, Cbfb, Fgf9, Rin2, Slc6a18, Slc19a1, Cltrn, Alad, Tns1, Eif3g, Rsl1d1, Cxcl11, Pold4, Nubp1, Psmb7, Urod, Macroh2a1, Wfdc2, Irak2, Pnpt1, C1h11orf58, Gpx2, Emc3, Pi4ka, Acp5,
Rack1, Rps19, Bsg, Gnpnat1, Ces1c, Timcc, Ntmt1, Nme1, UGT1A6, Plac8, C5h1orf210, Cmpk1, Sertad1, LOC302085, Cops4, Bola3, Ren, Ephx2, Bdh2, Cstb, Nsa2, Gdf15, Enpep, Etnk1, Ndufaf8,
Slc31a2, Fhl1, Yrdc, Ybx3, Taf11, RGD1561181, Unc50, Lamtor1, Eef1b2, Phb2, Atf6b, Ciao2a, Trap1, Ldhal1, Ndufb8, Rps6, Psme1, Rpl23, Hspbap1, S100a4, Camta2, Gstm1, Use1, Tmem126a, Ifngr1,
Nit2

Down-regulated or lower (299):
Aadat, Abca2, Abhd14b, Abhd17c, Acat1, Acly, Acp2, Acsl3, Acsm2, Acss2, Acy1, Adi1, Adora3, Auh, Agtrap, Agxt2, Ak2, Akr1a1, Akr7a3, Aldh6a1, Anapc5, Ankrd13c, Anpep, Apcs, Aplf,
Apoe, Arf4, Arl2bp, Arl8b, Asic3, Atp2b1, Atp5f1a, Atp5f1c, Atp5mc3, Atp6ap2, Atp6v0b, Atp6v0e2, Atp6v1a, Atrnl1, Bckdk, Bkgd, Btf3, C13h1orf115, C1qbp, C9h2orf69, Ca2, Calb1, Camk2n1, Canx, Cbs,
Ccdc126, Ccni, Cd63, Cd74, Cela1, Chchd3, Chmp5, Chordc1, Chpt1, Cisd1, Clp1, Clta, Cltc, Cnot8, Cnpy3, Coa5, Commd8, Comt, Coprs, Cops9, Crocc, Crtap, Crym, Cryz, Ctbp1,
Ctsh, Cxcl12, Cxxc5, Cycs, Cyp2e1, Dab2ip, Dao, Dcxr, Ddc, Ddx6, Defb1, Dgkg, Dhtkd1, Dio1, Dlat, Dpp7, Dpys, Dusp7, Dync1i2, Egf, Ehd1, Eln, Ermp1, Esd, Ethe1,
Exosc5, Fads1, Fbln5, Fmo3, Fos, Fxyd2, G6pc1, Gabarap, Gal, Galnt11, Gatm, Gclc, Gclm, Gdi2, Glb1, Glod5, Glul, Gnmt, Gpx3, Gsta3, Hadh, Hand1, Hao2, Hibadh, Hmga2,
Hnrnpk, Hpgd, Hrg, Hsd11b2, Hspa5, Hspa8, Ibsp, Id2, Id3, Idh3g, Igfbp5, Immt, Inhbe, Inmt, Ip6k1, Irf2bpl, Ivns1abp, Kank1, Kiaa1191, Krt7, Lactb2, Lamp1, Lamp2, Laptm4b, Ldhb,
LOC100910973, LOC103690178, LOC690109, Lrp2, Lrp6, Lrpap1, Ltbp4, Lypla1, Lyplal1, Lzts2, Maf, Manf, Marchf6, Marcks, Mccc1, Mdh2, Med1, Micos10, Mmp2, Mpc1, Mpnd, Mrfap1, Mrpl16, Mrpl45, Mrps5,
Mxd4, Ncbp1, Ndrg1, Ndufa3, Ndufa5, Ndufb10, Ndufb7, Ndufs2, Ndufs7, Nlgn2, Nme2, Nnt, Nptxr, Nr1h4, Nrep, Nudt4, Osgin1, P4hb, Pabir1, Pacc1, Pacsin2, Pah, Pcbp1, Pcca, Pdia3,
Pecr, Perp, Pgcka1, Pgk1, Pklr, Plbd2, Plekhb2, Pole4, Polr2f, Popdc2, Ppfibp1, Ppp2cb, Prkar2a, Prss8, Psat1, Psenen, Psph, Ptpn11, Pxmp2, Pxmp4, Pyroxd2, Rab11fip3, Rad23b, Rap1gap, Rere,
Rfk, RGD1564906, Rida, Rnasek, Rnf130, Rnf5, Rnps1, Rpl6, Rps8, Rpsa, RT1-Da, Scn4a, Scnm1, Sdcbp, Sdhd, Sec23b, Secisbp2l, Selenop, Sert1, Sirt7, Skap2, Slc22a1, Slc25a10, Slc25a30, Slc37a4,
Slc38a2, Slc3a1, Slc4a4, Smad5, Snrnp27, Snw1, Snx3, Sostdc1, Sparc, Spp2, Stard7, Stmn1, Stt3b, Suclg1, Sumo3, Sypl1, Tacr1, Tagln2, Tardbp, Tceal8, Tceal9, Thada, Timm8a1, Tmem183a, Tmem204,
Tpcn1, Tpd52l1, Tpp1, Trim27, Tsc22d4, Tsen34, Tspan3, Uap1l1, Ugdh, Uhrf2, Umod, Uqcrc2, Uqcrh, Usp3, Vdac2, Vdac3, Vegfa, Vps51, Wbp2, Wsb2, Xylb, Yipf5, Zc3h15-ps3, Zfp36l1

Gene list: Captopril-1750 mg/kg in Water-Rat-Kidney-5d
